Organism: Homo sapiens
Source: Enrichr library Sciplex Drug Perturbation Signatures 2025
Set type: genes differentially expressed after treatment with a drug or compound
Resource: https://jaspar.elixir.no/

Up-regulated or higher (500):
SKIC3, KYNU, PRDX5, SELENOI, URB1, WWC3, KDM5B, SEMA3C, MAN1A2, YPEL2, RERE, CLIP4, PLCG2, CYB5R3, EFNA5, ACTG1, OAZ1, PCLO, EDA, AVPI1, TTC7A, KTN1, MAML2, TIAM1, CPM,
POLR2L, SH3GLB1, AFF1, RORA, NRG1, SYT1, FOXO1, DLC1, SERPINE1, RNF43, PEAK1, LPCAT3, GIPC1, CRIM1, USP9X, METAP2, ITGA3, AUTS2, FGA, PARD3, RND3, PPM1H, PDE4D, NR3C1, AKAP13,
ST3GAL1, ATAD1, OS9, DBI, SAMD12, ARHGEF3, P4HB, GULP1, ATP1B1, RAPGEF2, ORMDL2, LTBP4, AKR1B1, BTG1, TNFSF9, ADGRG6, FNDC3B, TNFSF15, AREG, NCOA7, IGF1R, ABLIM2, SERPINB9, TMEM230, CAV1,
CCDC57, FRMD5, KCNH7, TRIO, TMTC2, RPS15, TMBIM6, ATP5F1B, CD70, CKB, DAD1, NHS, GPC6, ZNF821, HM13, MACF1, EEA1, PPM1E, DNAJC1, IL6ST, SEMA3A, TGFBR2, TCF7L2, HERC1, TNFRSF21,
RTN4, KIAA0319, NEBL, DUSP16, CHGB, GTF2IRD1, NDRG4, SOAT1, MEIS2, SOCS6, IGF2BP2, PHLDB2, PCNX2, TJP1, EGFL7, NCOA3, YWHAB, RDX, NRCAM, RPL37, COPA, CLU, UBE2E2, MYL6, TGFB2,
CHD4, CCDC88A, IFRD1, SLTM, SINHCAF, TGM2, TAOK3, KCNQ3, ARHGAP18, HS2ST1, FBXL20, RIMS2, WWC1, DST, TES, LAPTM4A, TEAD1, UBB, KLHL29, MYCBP2, COX8A, FAT1, ANKRD33B, ERGIC1, SHROOM3,
COL5A2, NR6A1, EMP2, RAB11FIP1, ACTN4, AAK1, AHNAK2, PNRC1, TXNRD1, APBB2, CSRP1, RNF13, CTSB, EVA1C, ABLIM1, PDE4B, RESF1, ROCK2, APMAP, MARK3, DHX40, UGCG, UNC13A, MAP3K1, ADGRL1,
ZMYND8, GDA, COL12A1, NBEA, KIDINS220, MAP1B, CNTN1, PRKCSH, LPCAT2, PPARG, ARHGAP5, MED14, SLMAP, USP25, SFMBT2, F2R, RPS3, PICALM, ARID5B, RAB31, PCDH9, ATP2B4, VMP1, RPLP2, VEZT,
SLC2A3, HKDC1, PLOD2, ATP13A3, PDZD8, LIMCH1, MLLT3, ATP6V0D1, ZNF367, SCARB1, NHERF1, NMNAT2, VSIR, UCP2, FRMD8, TIMP2, AGTPBP1, SFTPA2, RPL8, RAD51B, METTL15, NFIA, CTSD, ITGB1, ZFHX4,
CEMIP2, FGF13, DCBLD2, RNF24, PIGM, ALDH1A2, NFAT5, AHNAK, RB1CC1, GLS2, SCGB2B2, CADM1, IL18, MBNL1, RTN3, STAT4, ABCA3, SLC35D4, PLA2G4A, RPLP0, FMNL2, MPP2, RHOBTB1, MBNL2, EML6,
PTEN, BMERB1, TGIF1, TLN1, CCNYL1, MYO1E, SERINC5, HEATR5A, SPTAN1, ARMH1, CPEB4, TFPI2, IGF2BP3, BABAM2, NECTIN3, AGFG1, DCLK2, ADISSP, ALPK2, FSCN1, FBN2, ZNHIT1, COL4A4, CTSC, SLC17A5,
BLVRB, OXSR1, MACROD2, KIF5C, TPI1, SERTAD2, LIMA1, AMN1, CHST11, CLTC, ITGB4, MEAK7, RAB1A, MAVS, AKR1C2, UACA, SNX29, NCEH1, TASP1, ZFP36L1, RPS28, DUSP5, DAPK1, ITPRID2, MFGE8,
EREG, HPGD, PRAG1, PAPSS2, TANC2, HADHA, NTN4, SLC38A2, SLC40A1, STAT3, IP6K2, CACNG7, TAX1BP1, ITGAV, MMAB, ATXN2, NR5A2, MAP3K14, SLFN5, ROBO1, BICDL1, SCGB1D1, CD81, PDK4, RTTN,
KRT20, SLC35F3, COL4A6, DHRS2, TGFBI, TERF2, TAC4, MPG, GINM1, PLEKHB2, NRP1, RNF10, TRAPPC9, PTMS, ALDOC, UGDH, LAMP2, HABP4, CALM1, BORCS5, ATP2B1, DOCK5, FGG, ADAMTS6, PCM1,
KMT2C, ABCC4, CD59, NUDT5, GSN, EXOC6B, TGFBR3, NPC2, UNC5D, EIF4G3, PTGS2, COX6A1, PALLD, GNS, ABL2, NEDD4L, RHOA, DENND4A, TMEM120B, EGFR, APP, CAVIN1, EYA4, ERC2, ADAM23,
MAPRE3, ITPR2, BDNF, RPS5, TPD52L1, CLPTM1, MAGT1, PCED1B, BCL2L1, HERC4, MYO1B, PTBP3, EXT1, PM20D1, GTF2A1, DOCK4, GPAA1, KRT18, ZNF217, NEDD9, RBM20, FLNA, BLTP1, TNIK, CYP24A1,
RABGAP1L, SFRP1, USP49, CAMK1D, ZFHX3, MYH9, PEG10, GPRC5A, SLC27A2, BCO2, LGR4, ENAH, TMEM178B, APLP2, EMC3, SAMD4A, RPS6KA5, RPS2, SBF2, TOR1AIP2, CYTH3, PBX1, RALGAPA2, ZNFX1, PDLIM1,
ANXA1, ATP6V1A, UBE2H, SPTBN1, MYOF, KRT8, RPL28, REPS1, B2M, RPL18, GSTP1, PKM, ABTB2, IQCJ-SCHIP1, MARCKS, PCYOX1, SYNGR2, RNF213, S100A10, HIBADH, SKAP2, CALR, CAMKMT, EPN1, BCAM,
SGMS1, PGPEP1, HIF1A, CTNNA2, ARF4, FAM81A, PTTG1IP, MED12L, BSG, DNM3, ACSL4, RAB3B, SCN9A, ITM2B, GGCX, SMYD3, BZW2, FGD6, GLCE, PAWR, ADAM17, MAPT, GDE1, PPFIBP1, RSPO3,
SORBS1, ENOX1, CDH2, PRSS23, FLRT3, TMEM106B, KRT19, KSR2, MLEC, PLPP1, DKK1, SPRED2, LMBR1, GPBP1, SRGAP1, CARMIL1, METAP1, COL26A1, PGRMC2, R3HDM2, PTPRF, DPYSL2, RNASEK, MKLN1, ADAM10

Down-regulated or lower (500):
AAGAB, AARS1, AATF, ABCC1, ABCC2, ABCC3, ABHD2, ABTB3, ACACA, ACBD3, ACER3, ADAMTS10, AGO3, AGR2, AHI1, AK1, AKAP10, AKAP12, AKR1B10, ALDH1A1, ALDH3A1, ALDH3A2, ALDH3B1, ANKRD17, ANP32A,
ANP32B, ANXA2, AP3B1, ARFGEF1, ARHGAP11B, ARHGEF28, ARID1B, ARID2, ASAP1, ASH1L, ASPH, ASPM, ATAD2, ATAD2B, ATAD5, ATE1, ATG7, ATOSA, ATP2A2, BAIAP2L1, BAZ1B, BAZ2B, BCAS3, BIRC6, BMPR1B,
BMPR2, BPTF, BRAF, BRCA1, BRD4, BRI3BP, BRIP1, C5, CA12, CACNA1D, CACNA2D1, CANX, CAPNS1, CCDC138, CCND1, CD151, CD44, CDC27, CDK13, CDK5RAP2, CDKAL1, CDR2, CEACAM6, CENPF, CENPP,
CEP112, CEP128, CEP192, CEP350, CFLAR, CHCHD3, CHD3, CHD6, CHD9, CKAP4, CKAP5, CLASP2, CLDN2, CLIP1, CLOCK, CMSS1, CNTNAP3, CNTNAP3B, COMMD10, COP1, CP, CPLX2, CREBBP, CSE1L, CSGALNACT1,
CTCF, CUEDC1, CUL3, CUX1, CYP20A1, CYRIB, DDX46, DEK, DENND5B, DHDDS, DHRS3, DHX9, DIAPH2, DIAPH3, DIP2B, DIP2C, DNAJC5, DNAJC7, DNM1, DNM2, DOCK1, DOCK10, DSTN, ECT2, EEF1D,
EGLN1, EHBP1, EIF2AK2, EIF4B, ELMO1, EML4, ENO1, ENOSF1, EPB41L1, ERC1, ERRFI1, ETF1, ETNK1, ETV6, EXOC4, EZR, FADS2, FAF1, FAM107B, FAM222B, FANCA, FANCI, FBXL17, FBXO17, FCGBP,
FCHSD2, FILIP1, FLVCR1, FOSL1, FOXK1, FTL, GABRB3, GALNT10, GALNT15, GANAB, GAPDH, GART, GBE1, GCLC, GCLM, GEN1, GGNBP2, GLG1, GMDS, GNAS, GNB1, GPATCH8, GPCPD1, GPR39, GRAMD1A,
GRAMD1B, GTF2I, H4C3, HACD2, HDAC8, HDGF, HDLBP, HELLS, HERC2, HGD, HIP1, HIPK2, HJURP, HNF1A, HNRNPU, HNRNPUL1, HSP90AB1, HSPA9, HSPD1, IBTK, ICE2, IDE, IGF2BP1, IGFBP4, IGSF1,
IGSF11, IMMP2L, IMMT, IQCB1, IRS2, ITGB5, JMJD1C, JUP, KANK1, KANSL1, KAT6B, KCMF1, KDELR1, KDM3B, KHDC4, KIF11, KIF13A, KIF14, KIF18B, KIF21A, KIF4A, KLF5, KNTC1, KPNB1, KRT7,
KRT81, LARGE1, LARP1, LCLAT1, LDLR, LGALS12, LIMD1, LMNA, LONP2, LPAR1, LPGAT1, LPP, LRMDA, LRP5, LRP6, LRP8, LRPPRC, LRRK1, LSM14A, MAP3K20, MAP4, MAP7, MAPK6, MAST4, MCM4,
MCPH1, MCU, MECP2, MED13, MEGF9, METTL16, METTL8, MGST1, MIS18BP1, MISP, MKI67, MLPH, MMS22L, MORF4L1, MPHOSPH9, MPZL1, MSI2, MTA3, MTDH, MTHFD1L, MTUS1, MUC5AC, MUC5B, MUSK, MYO10,
MYO18A, MYO19, NAMPT, NAP1L1, NCOA2, NCOR1, NEDD4, NEO1, NF1, NFATC2IP, NHSL1, NINL, NLN, NOP58, NOSTRIN, NOTCH3, NPAS2, NSD1, NSD2, NUCKS1, NUFIP2, NUMB, NUP98, OLA1, OPHN1,
PACS1, PAN3, PAPPA, PARN, PATJ, PCDHB16, PCSK6, PDE10A, PDE3A, PDE7A, PDE7B, PDE8A, PDIA3, PDLIM5, PDS5A, PER2, PFN1, PHACTR4, PHGDH, PIR, PLCB4, PLEC, PLEKHA6, PLIN4, PMEPA1,
POLA1, POLK, POLR1A, POLR2A, PON2, PPIB, PPIG, PRC1, PRELID2, PRKCA, PRKDC, PRKRIP1, PRPF8, PRR11, PRRC2B, PTPN12, PTPN9, PTPRA, PTPRM, PUM2, PUS7, QRICH1, R3HDM1, RAB10, RAD18,
RAP1B, RAPH1, RBFOX3, RBL1, RBM39, RBM6, RCOR1, RFWD3, RFX7, RHPN2, RICTOR, RIN2, RNASE12, RNF19A, RPL3, RPN2, RPRD2, RPS19, RPS6, RRBP1, RSF1, S100A4, SCAF11, SDC1, SENP6,
SEPTIN6, SEPTIN9, SERPINA2, SETBP1, SETD5, SFXN5, SH3D19, SH3PXD2A, SHANK2, SHLD2, SIPA1L3, SLC12A2, SLC22A23, SLC22A3, SLC23A1, SLC25A13, SLC25A2, SLC25A21, SLC39A11, SLC3A2, SLC45A4, SLC7A11, SLC7A5, SMC4, SMC6,
SMG6, SMIM44, SNAP25, SOS1, SPATS2, SRPK1, SRRM2, SRSF4, SSH2, ST3GAL3, ST6GAL2, STAU2, STIL, STK24, STX8, SUCLG2, SUPT16H, SUPT6H, SUZ12, SVIL, TACC1, TACC2, TAF15, TANGO6, TAOK1,
TBC1D14, TBC1D8, TCEA1, TCF12, TCF25, TET3, TFCP2, TFPI, THRAP3, THSD4, THSD7A, TLK1, TLK2, TM4SF1, TM4SF20, TM4SF4, TMEM156, TMEM87A, TMOD3, TMPO, TMPRSS4, TNPO1, TNPO3, TNS3, TOP1,
TOP2A, TP53, TP63, TPM4, TPX2, TRIP12, TRPM7, TSPAN14, TTC17, TTC28, TUBA1B, TUBB, TUBGCP5, UBA2, UBC, UBE3C, UBR3, UBTF, UNC13B, UNK, URI1, USP32, USP34, VCAN, VCP,
VIM, VKORC1L1, VPS13B, WAC, WDHD1, WDR62, WIPF1, WWOX, WWTR1, XIAP, XPO1, XRCC5, YAF2, YWHAE, YWHAQ, ZBTB20, ZCCHC7, ZFR, ZMYM2, ZNF148, ZNF280D, ZNF33A, ZNF609, ZNF618, ZRANB3

Gene list: A549 PANOBINOSTAT 10NM 24H
